Gene list: MCF7 AICAR 10UM 24H
Species: Homo sapiens
Database: Enrichr library Sciplex Drug Perturbation Signatures 2025
Set type: genes differentially expressed after treatment with a drug or compound
Resource: https://jaspar.elixir.no/

Up-regulated or higher (497):
MAL2, NHLRC2, PGRMC2, LRP10, EMP2, ASH1L, ABLIM1, PTPRN2, PLEKHH2, MYB, ESR1, WASL, CHCHD3, MECP2, RALGAPA2, GREB1, GNAS, THADA, DOCK6, TMEM64, SLC37A3, MAML3, PHGDH, TRIP11, UBN2,
RERE, MLXIP, TRIM24, UBE2E2, ARB2A, PLAA, RC3H1, CDCA4, RPS14, ZRANB1, GNPNAT1, XBP1, ITCH, ERC2, TTC7B, SEC63, KIF3A, TRIM44, MACF1, SLC7A2, STK24, TSC2, TENM3, CREBBP, RANBP17,
HDGFL3, CAMTA1, HSCB, PRKCH, GNGT1, ZNF791, HEATR6, RPS2, PTPN14, ANKRD26, AP4E1, TANK, ADAM10, SLC11A2, FLNB, NHS, MBOAT7, MTDH, USP32, RPL29, NCOA6, SERPINA3, EVL, CDC50A, MIS18BP1,
CMIP, CUX1, CD63, ZFYVE21, TRIM37, VCP, NEBL, PXDN, UBR3, ARRDC3, AKAP9, SMG1, GFRA1, SETX, ANP32B, BMPR2, CHD4, DDX24, KIF2A, ERBB3, MLLT10, MAPK10, USP14, ACOX1, ZKSCAN1,
TANC2, DIP2A, EIF4G1, ARHGAP12, GK5, CALR, CAND1, PCDHB16, POLK, SOX4, SPRED2, TMEM181, PSMD5, ARL6IP1, HMGN1, SLC39A9, CEP83, DYM, FIGN, PREX1, CEP192, IREB2, FRYL, CADM1, PARP14,
MDM2, RIPK1, CYRIB, TPR, LRCH1, VGLL4, UBAP2, RPS7, TCF12, HS3ST3A1, SYNE2, MYO5C, RALGPS1, AGPAT3, AREG, SIGIRR, OLA1, REST, KLHL36, ANP32A, SMURF2, TTC3, NFATC2IP, SMARCC1, ZNF611,
UBE2H, GRINA, PPP6R2, SCAPER, FBXL17, TXN2, NCKAP1, SERINC3, CDPF1, SACK1B, SURF4, PTPRF, CDC14A, DPH6, MCCC1, PTPRK, BRI3BP, CNOT6L, IFI27, SDK1, LIN54, LGALS3BP, ATP11B, ELP2, KIAA0825,
HSP90AB1, CYP20A1, DDX27, PRKDC, NECAB1, SRRM1, BTRC, CRK, CST3, FAF2, DNMBP, THSD4, BCAP31, HACD2, GNAQ, DNAJC15, STC2, RPN2, AP2B1, STRN3, MYOF, DMXL2, ERBB4, LMBR1, HLA-E,
CLDN3, ATP5F1E, ADAR, ADNP, RPL19, AKAP11, SLC1A5, SIPA1L2, DUSP16, IFITM3, SH3D19, PIK3R1, MAN1A2, TET3, UBL4A, NAAA, TOMM20, MTR, SET, PRXL2A, SULF2, AGR2, EIF2AK2, GOLGB1, ZNF217,
CHLSN, CSTF1, RPS6KA3, KIF14, PARD6B, STXBP5, DSPP, H3C4, CSNK1G2, AGAP1, PATJ, ROCK2, RPL12, PJA2, F11R, LTAP1, HEATR1, SSR1, GSK3B, DOCK5, LY6E, CCNY, XRCC2, FMN1, CENPP,
GPHN, SLC38A1, ANKRD28, DIAPH1, COA1, GSE1, SEL1L, TMEM117, ELOVL6, SHISA9, RARS2, PLEKHA6, PPIA, PMEPA1, CLDN4, EEA1, DKC1, CDC42SE1, PABPC1, NR3C1, FBXW8, NCAPG2, WAC, MEIS2, RPL7L1,
ZNF33A, ZHX3, CDKAL1, ZSWIM5, PTBP2, ARHGAP5, PPIB, CA4, MKRN1, COBL, PDIA3, IQANK1, EPHA4, FAM120A, IMMP2L, TRIM33, USP48, KTN1, ZRANB3, MRPL13, CSNK2A2, ADAMTS19, RIGI, MRPS18B, CELSR2,
CENPB, PEAK1, SH3BGRL, RBM5, EIF4G3, KEAP1, MRTFB, CSDE1, RNPS1, LARS2, CEP135, RBM25, LONRF2, HNRNPD, SYNCRIP, SLC25A1, ANKRD11, LATS1, ADCY8, BMPR1A, UBE2I, HDGF, MAGT1, NR2F2, ARID2,
SNX14, UXT, CDK4, HIVEP1, KATNIP, DHTKD1, PTPRA, GMPS, GDI2, MYO9A, DDRGK1, CTNND2, LRP8, REPS1, WDHD1, JPT2, MMP12, GMEB1, RPL22, NFIB, USP34, SKP1, FOXN3, GATA3, LRP11,
MPG, H3-3B, CNIH1, ATXN7L1, CNOT10, SLC12A2, ANKS1B, SPTSSB, STAT1, HACD3, SCD, DGKH, FTH1, ITPRID2, LDAH, KDELR1, FBXW11, PROC, ANLN, MIDN, BMP7, APBB2, GFM1, MARCKS, IFI6,
PLXDC2, TM7SF3, CCAR1, IDS, XPO6, CHORDC1, UBE2G2, KPNA3, MLEC, ZNF142, SMAD3, NUCKS1, ATXN7, WDR33, DENND4A, THOC2, XIAP, TPD52L1, GNA14, POLR1A, RNF24, HEXB, RBBP6, TMEM192, PPIG,
PHACTR2, LAMA5, NOL10, PMP22, NRDC, DENND1A, HUWE1, MECOM, AMZ1, LARP1, DIAPH3, CFDP1, DCAF10, RNF115, CDK7, AGO2, AKIRIN1, CMYA5, PHF20, MPP2, ETF1, ZDHHC12, THBS1, TFF1, TMEM150C,
MARK4, ACBD6, RABGAP1, CYB5B, HSPA5, APLP2, PKIB, CCNC, MLPH, AIG1, CCDC125, EIF3A, TRIM56, ARTN, PSMD1, APOD, SLC6A14, SNX29, GNB1, NBPF1, OAZ1, DCBLD2, RBMX, SASH1, BRD7,
TRIM8, SPIDR, RBM15, CCDC57, NDC1, MCC, BRCA2, KCMF1, TBL1X, SPNS1, TMPRSS4, NCAM2, IGF1R, HOMER2, RNASE3, XPO1, KHDC4, GATAD2B, ZNF652, CNOT2, GPD2, PAPOLA, TFF3, BCLAF1, CANX,
KDELR2, EMB, RABGAP1L, RPL37A, VANGL1, GNPTAB, OSBPL1A, HELLS, KIDINS220, SLC39A6, PAN3, SHANK2, HRNR, CBFA2T3, MRPL20, GNB5, ERBIN, SPPL2A, RAP2C, TUBD1, BDP1, TXNIP

Down-regulated or lower (500):
ABTB2 ACTG1 ACTN1 ACTN4 ADPGK ALCAM ALMS1 AMFR AMMECR1 ANAPC1 ANK3 ANKRD27 ANO6 ANXA2 APPBP2 APRT ARFGEF1 ARFGEF2 ARIH1 ARMH3 ARRB1 ASPM ATAD2 ATG4B ATL2
ATP5F1B ATP5MF ATP9A ATRNL1 ATXN1 ATXN10 AURKA AVL9 BATF BCAS1 BCAS3 BCAS4 BCL2 BICDL1 BIRC5 BLTP2 BLTP3A BRIP1 BRWD1 CALCR CAMK2G CAMKMT CAMSAP2 CASK CBFA2T2
CBR4 CBX4 CCDC6 CCND1 CCNI CCSER1 CCT3 CD9 CDC123 CDC37 CENPF CEP350 CHKA CHST15 CKAP5 CLASP1 CLIP1 CNOT9 COMMD10 COMT COPB1 COPE CORO1B COX5A COX6A1
COX6C CPA6 CPLANE1 CPSF6 CSNK1A1 CSRP1 CSTF3 CSTPP1 CTCF CTSD CYB561A3 CYBC1 DAPK3 DCDC2 DDR1 DDX46 DDX56 DENND1B DENND5A DIP2C DLG1 DNAJB6 DSCAM DTD1 ECD
ECHS1 EDF1 EEF1A2 EEF1B2 EFTUD2 EIF1 ELOF1 EPN2 ERC1 ERCC1 EXT1 EZH2 EZR FAM174B FAM222B FAM91A1 FBP1 FBXL20 FBXO22 FBXO28 FBXW7 FCHO2 FERMT2 FGF13 FKBP3
FKBP4 FOS FOXK1 FOXO3 FZR1 GABPB2 GALNT3 GALNT6 GAN GAPDH GATAD2A GBA2 GFPT1 GGA2 GLCE GLRA3 GLTP GNA12 GNA13 GNAI3 GON4L GPBP1 GPC6 GPRC5A GREB1L
GRHL2 GSN GTF2H1 GTF2IRD1 HAT1 HCFC1 HECTD1 HIVEP3 HNRNPA2B1 HNRNPC HS2ST1 HS3ST5 HSPA8 HSPB1 HSPD1 ICE2 IDI1 IGFBP5 IGSF1 INO80E INPP4B INTS8 ITGB5 JAK2 JARID2
JUP KCNJ3 KIF13A KIF21A KIF5B KMT2E KPNA2 KRT18 KRT19 KRT8 LARGE1 LCOR LDLRAD3 LEMD2 LEMD3 LIN7A LIN9 LITAF LLGL2 LMNA LOC112694756 LRBA LRIF1 LRIG1 LRRFIP1
LSG1 LTBP1 LUC7L MACROD2 MAD1L1 MAP2K4 MAP3K1 MAP3K2 MAP3K3 MAP3K5 MAP3K9 MAP4K5 MAPK6 MAPKAP1 MARCHF5 MARK2 MBD5 MCL1 MED13L MFF MFSD11 MGRN1 MIB1 MIDEAS MIER1
MINDY2 MIPOL1 MISP MPRIP MRFAP1 MRPS21 MRPS27 MRPS34 MTHFD1 MTMR12 MXD4 MYADM MYH14 MYH9 MYL12A MYL6 MYO1E MYO6 MZT2B N4BP3 NAALADL2 NACA NAPEPLD NAV1 NCKAP5
NCOA2 NCOA3 NCOA7 NCOR2 NDUFB2 NDUFB9 NDUFS1 NDUFV3 NEDD9 NEMF NF1 NFX1 NHERF1 NME1 NOP56 NPAS3 NPDC1 NPM1 NPNT NR6A1 NSA2 NUFIP2 NUP88 OFD1 OGDH
OSBPL8 OSER1 P4HB PACS1 PAIP2 PAK4 PALLD PARD3 PARD3B PARN PAWR PBX3 PCED1B PCM1 PDE7A PDE8A PDIA5 PDS5A PFN1 PHACTR4 PHB1 PHB2 PHF12 PIGL PIP4K2A
PITPNC1 PITRM1 PKM PKP4 PLXNA4 PNISR POLR2A PPA1 PPM1D PPM1G PPP1R21 PPP2R2D PPP2R5C PPP2R5E PPP4R1 PPP6R3 PRC1 PRKAA1 PRKAG1 PRKAR1B PRKCA PRKX PRLR PRRC2B PSEN1
PSMC5 PSMD12 PSMD4 PSMD6 PTK2 PTMS PTPN11 QPCTL RAB11FIP1 RAB31 RABEP1 RAD9A RAI1 RALY RASGEF1B RBFOX2 RBM39 RBM6 RCOR1 REEP3 REV3L RGS3 RGS6 RHOA RHOBTB3
RMND5B RNASE1 RNF114 RNF168 RNF187 RPL18A RPL23A RPL27A RPL30 RPL34 RPL35 RPL38 RPLP0 RPLP2 RPRD2 RPS10 RPS15 RPS15A RPS17 RPS21 RPS28 RPS29 RPS3 RPS6KB1 RSF1
RUNX1 SACK1H SAMD12 SAP130 SAPCD2 SBNO1 SCUBE2 SEC11A SEC31A SEMA3C SEPTIN9 SERBP1 SERP1 SERPINA2 SETDB1 SHROOM3 SIAH2 SIK3 SINHCAF SIPA1L1 SKAP2 SKIC3 SKIL SLAIN2 SLC19A2
SLC20A2 SLC24A3 SLC25A42 SLC35E1 SLC6A6 SLC9A8 SLCO3A1 SLTM SMC1A SMC4 SMIM14 SMIM44 SNRPA SNX6 SPATA2L SPATS2L SPPL3 SPSB1 SPTAN1 SRGAP1 SSBP3 STARD10 STIL STK38 STK4
STRN SUCLG1 SUPT5H SYAP1 SYNJ2BP TAF1 TAOK1 TAOK3 TAPBP TBC1D2B TBC1D5 TEAD1 TFG TJP1 TLK2 TMCC1 TMEM120B TMEM164 TMEM205 TMEM245 TMEM44 TOP6BL TOPBP1 TPM1 TPM4
TRAPPC12 TRAPPC9 TSC22D2 TTC17 TTC7A TUBA1B TXNDC12 UBB UBC UBL3 UBTD2 UBTF UBXN4 UGDH ULK1 UNC45A UNK USP37 UVRAG VCL VDAC2 VEZF1 VKORC1 VMP1 VOPP1
VPS53 VPS72 VRK2 VTI1A WDPCP WEE1 WIPI1 WNK1 WWOX XRCC5 XRCC6 YWHAE YWHAZ ZC3H13 ZER1 ZFHX3 ZFP90 ZIC1 ZNF280C ZNF480 ZNF592 ZNF804B ZNRF1 ZSWIM6 ZZEF1
